Dimesna
Homo sapiens, Enrichr library LINCS L1000 Chem Pert Consensus Sigs

Set type: genes differentially expressed after treatment with a drug or compound
Resource: https://maayanlab.cloud/sigcom-lincs/#/Download

Up-regulated or higher (246):
SPON2, SACS, RBP1, NAV3, TLE4, DCLRE1C, LONP2, FERMT1, ZNF432, MTUS1, DUSP12, IGFBP4, HEATR1, GOLM1, SOBP, MTTP, ADAR, TRRAP, CELSR1, CENPE, DIO2, TYROBP, OASL, SYNM, MLLT11,
CLIC1, CCL4, TMEM100, EMP3, COLEC12, NEFH, TAOK3, ABCA8, ESR1, PTGDS, CYP3A4, MX1, AKR1B10, TYMS, CD163, CHD9, RPRD2, LYPLA1, CD14, DOCK10, RBM26, ABCA1, KLRK1, COLGALT1, IFI16,
NKG7, LAMP5, CCL2, CHN1, CCDC86, AUTS2, PCNA, TGFBI, MYBPC1, AADAC, LGALS4, CYP3A5, GPM6B, FCGBP, VDAC1, FKBP11, WNT5A, TDO2, EDEM1, DDX10, ABCC5, NIP7, MLPH, TCN1, PRF1,
CTSL, CPS1, NOP56, PDIA4, IFI6, SPTBN1, ZC3HAV1, SLC16A1, HSPB8, PLCB3, INTS12, BCHE, ABCG2, FLNC, RELB, PHLDA1, ARHGDIB, IFI27, VEGFA, ANOS1, TPBG, S100A11, GCLC, LEF1, SLC23A2,
CNOT4, LPP, CYP1A1, SHCBP1, HSD11B1, MED1, DYNC1H1, LRP4, REG3A, HNRNPL, CTSG, PDE4D, MYLK, COG7, GOLIM4, FMOD, SLC39A6, SPOCK2, CD81, COL3A1, SMAD6, SPARCL1, CHST11, TTN, SLC7A11,
ZC3H11A, CHTOP, HOPX, LSM5, ZNF106, CAPRIN2, PTCH1, SELENBP1, F3, BST2, SAMSN1, CCL8, PLAT, CD53, MSX1, EFNB2, RGL1, NES, SLC12A2, NFATC3, FOXF1, PLA2G2A, CHL1, ENC1, FCGR3B,
NR2F1, TUBB2A, SLCO1B3, GZMA, NAA15, PRKDC, MAB21L2, PIK3C2B, AHNAK, PDLIM3, HSPA5, ALOX5AP, DSC2, C1S, TSPAN8, IFI44L, FCER1G, SGPL1, CDH17, C1QA, DENND1B, EIF4G1, MYL1, GALNT6, CDH11,
NAT1, PCTP, DMBT1, RIN2, NXF3, GPX2, MID1, CEACAM5, CST7, KIF5B, CSRP2, RHOH, TMEM14A, TBX3, PRKCB, TFF3, PALLD, BCL3, TSPAN7, MPPED2, PBX1, TSEN2, GCLM, TARP, IL1RN,
ATP1A2, ACKR3, PTPRZ1, CCR1, LYZ, GPM6A, PMP22, PLEKHA5, RCBTB2, EPHB2, KCND3, DMTF1, GNLY, AQP4, FKBP14, CDC20, TBX2, RHOBTB3, KLHDC10, WFDC1, SLC24A3, LOXL2, HNRNPA2B1, STAB1, ALDH3A1,
MATN2, CANT1, COL7A1, AMMECR1, FABP5, EDNRA, GFOD1, HS3ST1, C1QB, XAF1, PLAC8, AIM2, SRGN, HNRNPM, SLN, NPL, KLHL41, WASL, IGFBP2, SLC39A8, CDC42SE1

Down-regulated or lower (241):
ACVR1, ADD3, ADIPOQ, ADK, ADM, AHCY, AKR1C3, AKT3, ALB, ALCAM, ALDH1A1, ALDH2, ANXA1, ANXA4, APOBEC3B, AREG, ASCL1, ATP5F1D, ATP5MG, ATP6V1D, BAD, BEX4, BHLHE41, BIRC3, BSG,
C3, CAMLG, CCN5, CCNB2, CCNG1, CD200, CDC42EP3, CDH13, CDKN1C, CEBPD, CEMIP, CHGB, CKB, CKS2, CLDN10, CLDN8, COQ8A, COX4I1, COX5B, COX6B1, CPVL, CRABP1, CREBL2, CRIP2, CXCL12,
CXCL2, CYCS, DDIT4, DEPP1, DEPTOR, DGLUCY, DKK1, DLD, DNAJB9, DNAJC6, DSP, DUSP1, DUSP2, EAPP, ECHDC1, EFHC2, ELMO1, ELOVL5, EMP1, EPCAM, EPS8, ESD, ESRP1, F2RL1, F5,
FABP7, FAIM, FAM117A, FAM13A, FDX1, FGG, FKBP5, FOLR1, FOXG1, FXYD2, FZD6, GABRP, GADD45B, GAPDH, GCA, GCH1, GCHFR, GNAS, GNG11, GOT1, GPX3, GPX4, GREM1, GTPBP8, GULP1,
HDAC9, HDGFL3, HGSNAT, HIGD2A, HLA-DOB, HOXD1, ICAM2, ID1, IDE, IDH2, IFT122, IGFBP6, IMPA2, ISG20, ISYNA1, ITGBL1, KCNJ16, KCNS3, KLF10, KLF2, KRCC1, KRT18, KRT7, LEFTY1, LGALS2,
LMO3, LPIN1, LRP2, LRRC15, LTA4H, LY75, MAL, MAP7, MDK, MFAP5, MFGE8, MICAL2, MMP7, MNS1, MPZL2, MRPL33, MSH2, MZT2A, NANS, NDFIP1, NDUFB5, NDUFB8, NFKBIA, NMU, NNMT,
NPTX2, NPY1R, NRGN, NRN1, PADI2, PAK1, PCP4, PDCD4, PDK4, PDZK1IP1, PEG10, PELI1, PER1, PEX11A, PHYH, PIEZO1, PLAAT1, PLIN1, POLR2I, PPP1CB, PRKAR2B, PRKD3, PROM1, PTGER3, QPCT,
RAP1A, RASA4, RBM3, RBP4, RBPMS, RIPOR2, S100A7, SCGB2A1, SDC1, SEC11A, SERPINA1, SERPINA3, SERPINI1, SFRP4, SGK1, SHTN1, SLC25A6, SLC3A1, SOD2, SORBS2, SORT1, SPARC, SPINT1, SPINT2, SPTSSA,
ST14, ST6GAL1, STC1, STK38L, STX7, SULF1, TCEAL9, TCF7L1, TFCP2L1, TFPI2, THEM6, TKT, TMT1A, TNFAIP3, TNFRSF11B, TNIP1, TOB1, TPD52L1, TRAPPC3, TSC22D1, TSC22D3, TSPYL5, TST, TXNDC9, UCHL1,
UGP2, UNC50, UQCRB, USP11, UXT, VCAN, VTCN1, WDR13, WFDC2, YPEL5, ZBTB16, ZBTB18, ZFAND1, ZFP36L2, ZNF277, ZNF33B
